Organism: Homo sapiens
Source: Harmonizome dataset NIBR DRUG-seq U2OS MoA Box Gene Expression Profiles
Set type: drug perturbation
Association: gene-drug perturbation associations by differential expression of gene following drug perturbation
Measurement: gene expression by RNA-seq

Increased expression (4):
RPL31 SF3B6 GFI1B MORF4L2

Decreased expression (1):
- TSPO (translocator protein)

Gene set: AC-60-EU98_0.01uM
Dose=0.01uM, Amodiaquine, Antimalarial;Histamine Methyltransferase Inhibitor targeting HNMT (Novartis, 2165)
Link: https://pubchem.ncbi.nlm.nih.gov/compound/2165
